# Plasmodium berghei ANKA_mouse_brain (C57/B6 mice)_GDS3145_microbe:195

Organism: Mus musculus
Source: Enrichr library Microbe Perturbations from GEO
Set type: genes differentially expressed after infection
Resource: http://www.ncbi.nlm.nih.gov/geo/

Up-regulated or higher (318):
Gbp7, Rps28, H3f3b, Gbp6, Atp6v0e2, Pttg1, Lgals3bp, Cdc42bpa, Npy, Cxcl10, Spock2, Atp6v0e, Nsf, Cdkn1a, 3930401B19Rik, Cox6b1, Arl6ip1, Meg3, Ifi27l2a, Nfkbia, Rap1gap, Nsmf, Csf1r, Oxr1, Strn4,
Serping1, Nefm, Cox6c, Mat2a, Ifit3, Oasl2, Hpca, Fcgr3, Tma7, Gng3, Ifi47, Atp6ap2, Psmb10, Wasf1, Tcl1b3, Grina, Gaa, Dnm1, Rpgrip1, Nrgn, Pdxp, Dbndd2, Psme1, Mt2, Hk1,
Cplx1, Ywhae, Rtn1, Trim30a, Srsf5, Rpl31-ps17, Tsc22d1, Sgk3, Prkcb, Sulf2, Tac1, Stmn1, Lcn2, Prkar1b, C1qa, Lrp1, Amph, Tgtp1, Thra, C1qc, Psmb8, H2-D1, Mast3, Psmb9, Thrsp,
Klf15, Septin5, Cpne6, Slc22a17, Ucp2, Nsg2, Gria2, Galnt16, Glul, Snrpn, Nap1l5, Mgp, Iigp1, Ly6c1, Adgrl1, Uchl1, Slc25a33, Irf1, Ywhab, Sh3bgrl3, Gbp2, Syne1, Sparcl1, Serpina3n, Gm16374,
Ints6, Itpk1, Atp6v0c, Vsnl1, Rhou, 1200016E24RIK, Pglyrp1, Rtn4, Arpc2, Gzmb, LOC100044627, Shisa5, Pdcd5, Hnrnpdl, Ifit2, Ackr1, Kcna1, Pak1, Nefl, Ppp1r1b, Znfx1, Cd74, Sst, Apod, Sgk1,
Sptbn2, Gstm5, Ms4a6b, Atp2a2, Sult1a1, Mt3, Col4a1, Rab15, Peg3, Nt5dc3, Plp1, Resp18, Selenop, Cmpk2, Ptk2b, Ubb-ps, Sun2, Cpe, Wfs1, Gm12508, Mrpl27, Gfap, Irgm2, Serinc3, Ankrd13a,
Mertk, Chn1, Snap91, Rtp4, C4b, Rpl31-ps12, Clu, Ppp3ca, Oas1a, Ubc, Camkk1, Rps6-ps4, Col4a2, Ly6a, Fth1, Ero1a, Isg15, Celf4, Spns2, Sqstm1, Dapk1, Hsp90ab1, Itprid2, Mrpl41, Stat1,
Timp2, Ncdn, Gbp3, Nptn, Chgb, Rsad2, H2-T23, B2m, Gstm1, GM19558, Tppp3, Sez6l2, Astn1, Scg3, Ina, Slc6a1, Tpm4, Eif5, Bex2, Atp1b1, D430019H16Rik, Rhob, Ctla2a, Psap, Tsc22d3,
Sptbn1, Hnrnpa3, Sptan1, Selenow, Arf3, Ddit4, Ttc3, Rpl41, Eif4h, Cplx2, Atp1a2, Gprasp1, Atp6v1d, Sub1, Tmsb4x, Dctn1, Mpeg1, LOC100503055, Sparc, Slc2a1, Stxbp1, Pcp4, Map2k1, Lamp5, Enc1,
Gadd45g, Akap12, Snap25, Adipor2, Ccn3, Nefh, Grn, Ctss, Rpl23, Ifitm3, Gjb6, Htra1, Nckap1, Rpl21, Ifit1, Gm11702, Stmn4, H2ac23, Klf9, Arpc3, Camk2g, Bex3, Rtl8a, C1qb, Bst2,
Pcsk1n, Ypel3, Actb, Scamp1, E430024C06RIK, Rap1gds1, H2-K1, AW112010, BC094435, Txnip, Hsp90aa1, Ank3, Tapbp, Thy1, Ramp2, Lgals9, Ddx3x, Uqcrb, Ddx24, Tmsb10, Rtn3, Usp18, Rps29, Rasd2, Igtp,
Syn1, Ndrg4, Tceal3, Kifc2, Srgn, Slc12a5, Rab6b, Rpl4, Ap3d1, Cyp46a1, Sirt2, Psme2, Cd200, 1200015M12Rik, Rcan2, Clstn1, Cd274, Mycbp2, Mt1, Snhg11, Psd3, Aco2, Pde2a, Dync1h1, Tsc22d4,
Gnas, Gm7334, H2-T22, Ndrg2, Errfi1, Mobp, Gm4076, Crym, Irgm1, Basp1, Chst1, Hspb1, Fkbp5, Morf4l1-ps1, Serpini1, Mapk10, Ly6h, Ndufa5

Down-regulated or lower (282):
Tkt, Rps2, Cbln1, S100a16, Pla2g7, Hbb-b1, Mpc1, Evi2a, Slc16a1, Qdpr, Cyc1, Ndufb11, Fgfr2, Eef1e1, Vtn, Nr3c1, Lpar1, Gm10269, Rplp0, Hba-a2, Gm10221, Dennd11, Dner, Pfn1, Plekhb2,
Mpc2, Trf, P2ry12, Rps25, Sdhb, Actr2, Sox2, Selenof, Rpl38, Vdac2, Lxn, Rpl39, Ywhaq, Tbcb, Enpp2, Dgkz, Gm10268, Taldo1, Cggbp1, Bcap31, Fis1, Rps3, Prkar1a, Swi5, Arl3,
Oaz1, Gm13363, Atp5mc3, Tuba4a, Stmn3, Kctd12, Rps27a, Syt4, Arhgap5, Rpl10, Pllp, Ndufb10, Arl5a, Ugt8a, Rpl8, Vdac3, Ndufa9, Ckb, Hpcal1, Amd1, Rpl13, Fnta, Rps7, Rps15a, GM3601,
Rpl19, Prdx1, Ndufb8, Rpl9, Calb2, Rpl26, Eif2s3x, Cox4i1, Anxa5, Rpl22l1, Cdk2ap1, Spin1, Timm23, Atp5f1a, Tst, Rpl18, Eef1a1, Ndufb4, Cd9, Gm8225, Paip2, Hopx, Btg1, Atp1b3, Hmgcs1,
Cct5, Ndufs8, Gpr37l1, Rps9, Pvalb, Snx3, Tspan3, Uqcrc2, Mid1ip1, Itm2a, Tuba1b, H3f5, Zfp526, Ccndbp1, Ndufa13, Cycs, Ndufv2, Rps3a1, Qki, LOC100503721, Rap1a, Tubb5, Tcp1, Hax1, Cox6a1,
Rheb, Uqcc2, Fads2, Serinc1, Gabra6, Calm2, Itm2b, Eef1b2, Rps21, Rps10, Gabarapl2, Tmeff2, Plekhb1, Gabra1, Gatm, Igfbp2, Nrep, Tecr, Uqcrc1, Aqp4, Glud1, Fabp5, Ndufv1, Rpl13a, Ptges3,
Oaz1-ps, Uqcr11, Cnp, Xbp1, Ptma, Scd2, Gng13, Ppp1ca, Aspa, Atp5f1b, Kcnd2, Ptn, Atp5pd, Mgst3, Hspa5, Ca2, Pfdn5, Ndufb7, Elob, Rpl12, Stk17b, Gpm6b, Rplp1, Tagln3, Zic1,
Dennd5a, Rpsa, Smim14, Coxfa4, Ccni, Apoe, Ugp2, Matr3, Gnai1, H3f3a, Pgam1, Rpl5, Mlc1, Gpr37, Cbln3, Vti1b, Chn2, Psmc5, Hspa8, Ppp2ca, Gabarap, Prdx6, Cox5b, Aldoa, Ptgds,
Sec11c, Plpp3, Gja1, Fau, Tmem47, Eif4a2, Mdh2, Fez1, Psmc3, Atp5f1c, Mmd, Atp5f1e, Rack1, Neurod1, Gm6788, Ppp1r17, LOC100048552, Nnat, Naxe, Rpl34, Gpm6a, Eef1g, Map1lc3a, Ndufa11, Ndufb9,
Immp1l, Septin4, Tuba1a, Gm13430, Uqcrh, Calb1, Slco1c1, Uqcrfs1, Tmem147, Metrn, Atp5mc1, Gng11, Rplp2, Ndufb6, Rpl3, Laptm4a, Ndufb2, Rcn2, Eif3i, Tubb4a, Cdc42, Rps16-ps2, Pltp, Cryab, Cyrib,
Rps8, Naca, Cltc, Akr1a1, Hsd11b1, Ndufa1, Golga7, Snu13, Emg1, Atp5po, Cox5a, Prdx5, Itm2c, Bsg, Rnf13, Ppp1cc, Ndufa2, Eno1b, Gnb5, Ca8, Zbtb18, LOC630855, Manf, Rhoq, Rpl35a,
Hpf1, Pcp2, Fabp7, Cst3, Rabac1, Btbd3, Tspan13

Study: GDS3145
